# ADAR

Organism: Homo sapiens
Source: Enrichr library LINCS L1000 CRISPR KO Consensus Sigs
Set type: genes differentially expressed after knockdown, knockout, mutation or overexpression of the named gene
Resource: https://maayanlab.cloud/sigcom-lincs/#/Download

Up-regulated or higher (238):
TTC39A, SP110, TSC22D3, GCH1, TCN1, PTP4A1, SFRP4, FA2H, DNAJB9, IKBKE, IFI44, CTH, PLAAT3, DLC1, CXCL11, BTG1, CD69, MX1, VNN2, ODC1, PRSS3, XBP1, IFI44L, PLA2G4C, PROM1,
SERPINB1, UGT2B28, HSPA5, SPRY2, NOX4, EIF1, RRAGD, IFI27, SLC38A1, POMZP3, P3H2, CEMIP, IER2, FJX1, PAWR, MET, GSTM3, MAP7, ADAM28, DDAH1, CXCL12, VAV3, TM4SF4, LCN2, RUNX1,
FST, ANXA10, AEBP1, MYO6, RHOB, FOS, INTS6, MAFF, MPO, UBE2L6, DLK1, VNN1, HMGCS2, EVI2A, DHRS2, GUCY1A1, RHOBTB3, SLC1A1, LGALS4, MYC, ISG20, BACH1, STK17A, GTPBP2, TUFT1,
GDF15, ASNS, ZNF165, PMAIP1, RELB, MREG, JUNB, FTH1, PARP12, SOX9, GBP1, SPINK1, TFF2, ATP2A3, MTHFD2, DDX10, CCNL1, IFIH1, NRIP1, CCN1, CD52, ABCG1, MARCKSL1, IFT20, IRF1,
ATF4, IFI6, TIMM9, PFKL, AGR2, PPP1R15A, CBFA2T3, IFI35, CHAC1, ZCCHC8, AUTS2, SLC38A2, NNMT, SAT1, PAPSS2, TSC22D1, ZEB1, MED13L, SCG5, FABP7, ING3, RGCC, BUD31, RAB32, TNFRSF12A,
CNPY3, EXT1, ATF3, WTAP, TCIM, LXN, GADD45A, TES, DNAJB2, CXCL3, TFF1, PLSCR1, SLCO4A1, MYB, SPINK2, ABLIM1, DMTF1, NUAK1, EGR1, POLD4, ARHGEF2, CEP70, CXCR4, RFTN1, SELL,
AZGP1, ADO, IFRD1, SSBP2, EGR2, MAP1LC3B, STAR, SIK1, INHBA, CILP, DKK3, UPP1, HES1, VAMP2, PTK2B, TNFRSF11B, KLF6, ISG15, IFIT5, F2RL1, ITPRID2, SPAG1, PIEZO2, NAMPT, MORC4,
TPD52L1, CXCL2, IFIT1, PSAT1, FOSB, CA12, TFF3, GALNT7, SP100, ARHGEF18, DDIT3, DDIT4, GEM, RND3, CXCL9, CHIC2, MANBA, THBS2, NFIL3, DGKD, TBX2, STAT1, GOT1, VCAM1, NRCAM,
SLC3A2, EGR3, SLC7A5, CHP1, F3, STAP2, AREG, PLK2, MBNL2, MCUB, PTS, CEBPG, TNFAIP3, TSC22D2, CD1E, RPP38, KRT7, ITGAV, CXCL10, GADD45B, COL10A1, DACT1, NR4A2, TIPARP, OAS1,
HTRA1, S100P, ICA1, ADM, DUSP6, TRIM14, CA2, PLAAT4, RAD23B, UFM1, TRIB3, STC2, CD55

Down-regulated or lower (246):
ABCG2, ABHD6, ACTG2, ADAM10, ADCY2, ADCY3, ADCY9, ADGRG2, AHNAK, ALB, ALDH1A2, ALDH9A1, ANP32A, ANPEP, APOD, ARG2, ATP1B3, ATP2B4, B4GALT5, BAG2, BAMBI, BCHE, BIN1, BTG2, CALHM2,
CANT1, CAV1, CCL13, CCL18, CCL5, CCNF, CCR1, CD93, CDC42EP4, CDH3, CDK19, CDKN2C, CENPF, CES1, CHERP, CHRDL1, CKB, CLIC2, CLSTN2, CLU, COL4A5, COL6A1, COL6A2, COLEC12, CPM,
CRABP2, CRIP1, CS, CSGALNACT1, CSRP1, CSTA, CTSB, CTSH, CTTN, CYP4B1, DAAM2, DBN1, DDHD2, DEFA5, DEGS1, DES, DIO2, DIPK1A, DLL3, DRC9, EIF1AY, EIF2S3, EIF4B, EMP2, ENAH,
ENPP2, EPHX1, F8, FAXDC2, FCER1G, FCGRT, FGF9, FHL1, FIS1, FLNA, FZD10, GABRP, GAS1, GLO1, GOLGA8A, GPD1L, GPNMB, GPX1, GRB7, GSN, GYS1, GZMB, HACD3, HCK, HEATR1,
HLA-DRB1, HLF, HNMT, IARS2, ID2, IDH1, IDH2, IFI30, IL1R1, IL27RA, ITGB3, KCNMB1, KCNN2, KCTD12, KIAA0930, KIF20A, KRT14, KRT15, KRT5, KRT6A, LAPTM4B, LDOC1, LGALS1, LPCAT1, LY6D,
LYVE1, MAB21L2, MAFB, MAGEA11, MAGEA12, MAGEA3, MAGEA6, MAOA, MAOB, MATN2, MDFIC, MFHAS1, MGST3, MLLT11, MME, MMP12, MPP1, MPPED2, MPZL2, MSX1, MT1E, MT1G, MUC16, NAAA, NAGA,
NBEA, NCAM1, NDN, NDP, NEFH, NELL2, NFATC3, NFIB, NID1, NPTXR, NRN1, NSG1, ODAM, OLFM1, OLFM4, P2RY14, PALMD, PARP1, PBK, PCOLCE2, PCP4, PDE4A, PDLIM4, PEG3, PENK,
PGC, PIR, PLA2G2A, PLTP, PNMA1, PPIC, PPP1R1A, PRDX2, PRF1, PRKAR2B, PRKCA, PRKCB, PRKDC, RAB4A, RASA4, RFX5, RIMS3, RNASE1, RNH1, RNPEP, RRS1, RUNX3, S100A4, S100A9, SCARA3,
SCPEP1, SDC2, SELENBP1, SEMA3C, SEMA4C, SERPINB3, SERPINF1, SETBP1, SFN, SFRP1, SIRPA, SLC16A1, SLC39A4, SLC39A6, SLC6A15, SLC7A8, SMTN, SORBS1, SRSF1, ST6GAL1, STEAP1, STON1, SUCLG2, SULT1A1, SYNM,
SYT1, TARBP1, TBC1D4, TBX3, TGFBR2, TGFBR3, TGM2, TMT1A, TNS1, TOMM20, TPM2, TUBB, TUBB2A, TXN, UCHL1, USP13, WFDC2, WFS1, WNK1, XPO7, ZNF423
